# CPC013 PC3 24H-raltitrexed-10.0

Organism: Homo sapiens
Source: Enrichr library LINCS L1000 Chem Pert
Set type: genes differentially expressed after treatment with a drug or compound
Resource: https://clue.io/

Up-regulated or higher (23):
FMO2, CASP10, NAV2, SGF29, ATXN7L1, NPAS1, AKAP13, NOS3, BAZ2A, ANXA11, DHRS12, BMP3, APOE, FN1, ATP1A1, CDKN2A, GAD2, ARID1A, IGFBP1, GYS1, AQP1, ANO10, AK2

Down-regulated or lower (16):
AP1M2 ASB4 BNIP3 CCHCR1 CEP68 CLU CUL9 DNMT1 ENSA LETM1 MIA2 MPP3 PLEKHH3 PTMA SFRP1 SNX11
